Organism: Homo sapiens
Source: Harmonizome dataset NIBR DRUG-seq U2OS MoA Box Gene Expression Profiles
Set type: drug perturbation
Association: gene-drug perturbation associations by differential expression of gene following drug perturbation
Measurement: gene expression by RNA-seq

Increased expression (2):
RPL34 BUD31

Decreased expression (1):
TP53

Set: BC-95-MO06_10uM
Dose=10uM, Indomethacin, Cyclooxygenase-1 Inhibitors;Cyclooxygenase-3 Inhibitors;Cyclooxygenase-2 Inhibitors;Non-Steroidal Antiinflammatory Drugs targeting PTGER2, PTGS1, PTGS2, SC5D (Novartis, 3715)
Link: https://pubchem.ncbi.nlm.nih.gov/compound/3715
